Organism: Homo sapiens
Source: Harmonizome dataset CMAP Signatures of Differentially Expressed Genes for Small Molecules
Set type: small molecule perturbation
Association: gene-small molecule associations by differential expression of gene following small molecule perturbation
Measurement: gene expression by microarray

Increased expression (98):
- ABHD2 (abhydrolase domain containing 2, acylglycerol lipase)
- ADISSP (adipose secreted signaling protein)
- APOD (apolipoprotein D)
- ASB1 (ankyrin repeat and SOCS box containing 1)
- ATP9A (ATPase phospholipid transporting 9A)
- BLTP1 (bridge-like lipid transfer protein family member 1)
- CCN6 (cellular communication network factor 6)
- CD160 (CD160 molecule)
- CD22 (CD22 molecule)
- CD84 (CD84 molecule)
- CDC25C (cell division cycle 25C)
- CDC42BPA (CDC42 binding protein kinase alpha)
- CHST15 (carbohydrate sulfotransferase 15)
- CMAHP (cytidine monophospho-N-acetylneuraminic acid hydroxylase, pseudogene)
- COL2A1 (collagen type II alpha 1 chain)
- COMP (cartilage oligomeric matrix protein)
- CRISP2 (cysteine rich secretory protein 2)
- CRYBB1 (crystallin beta B1)
- DAPK2 (death associated protein kinase 2)
- DCBLD2 (discoidin, CUB and LCCL domain containing 2)
- DCLK2 (doublecortin like kinase 2)
- DESI2 (desumoylating isopeptidase 2)
- DNAI4 (dynein axonemal intermediate chain 4)
- DSTYK (dual serine/threonine and tyrosine protein kinase)
- EDN3 (endothelin 3)
- ELK3 (ETS transcription factor ELK3)
- ENG (endoglin)
- ENOX2 (ecto-NOX disulfide-thiol exchanger 2)
- FAM30A (family with sequence similarity 30 member A)
- FGFR2 (fibroblast growth factor receptor 2)
- FSTL3 (follistatin like 3)
- FXYD3 (FXYD domain containing ion transport regulator 3)
- GAS1 (growth arrest specific 1)
- GNB1L (G protein subunit beta 1 like)
- GPD1 (glycerol-3-phosphate dehydrogenase 1)
- GPR132 (G protein-coupled receptor 132)
- GRM4 (glutamate metabotropic receptor 4)
- GSPT1 (G1 to S phase transition 1)
- HIPK3 (homeodomain interacting protein kinase 3)
- HLA-F (major histocompatibility complex, class I, F)
- HNRNPDL (heterogeneous nuclear ribonucleoprotein D like)
- HSD3B2 (hydroxy-delta-5-steroid dehydrogenase, 3 beta- and steroid delta-isomerase 2)
- IAPP (islet amyloid polypeptide)
- IMPG1 (interphotoreceptor matrix proteoglycan 1)
- KCNK12 (potassium two pore domain channel subfamily K member 12)
- KLF5 (KLF transcription factor 5)
- KLHL11 (kelch like family member 11)
- LAMA4 (laminin subunit alpha 4)
- LAMB2 (laminin subunit beta 2)
- LIMD2 (LIM domain containing 2)
- LMOD1 (leiomodin 1)
- MAPRE3 (microtubule associated protein RP/EB family member 3)
- MAT2A (methionine adenosyltransferase 2A)
- MAX (MYC associated transcriptional regulator X)
- MDFI (MyoD family inhibitor)
- MUC1 (mucin 1, cell surface associated)
- NCOR2 (nuclear receptor corepressor 2)
- NFKBIL1 (NFKB inhibitor like 1)
- NMT1 (N-myristoyltransferase 1)
- OGFR (opioid growth factor receptor)
- ONECUT2 (one cut homeobox 2)
- OR52A1 (olfactory receptor family 52 subfamily A member 1)
- OTUB2 (OTU deubiquitinase, ubiquitin aldehyde binding 2)
- PDE4A (phosphodiesterase 4A)
- PDE4DIP (phosphodiesterase 4D interacting protein)
- POU1F1 (POU class 1 homeobox 1)
- PPP2R3B (protein phosphatase 2 regulatory subunit B''beta)
- PPP4R3B (protein phosphatase 4 regulatory subunit 3B)
- PRKCI (protein kinase C iota)
- PRR16 (proline rich 16)
- RNF6 (ring finger protein 6)
- SAA3P (serum amyloid A3, pseudogene)
- SCGB2A1 (secretoglobin family 2A member 1)
- SCIN (scinderin)
- SEMG2 (semenogelin 2)
- SERHL2 (serine hydrolase like 2)
- SLC11A1 (solute carrier family 11 member 1)
- SLC22A7 (solute carrier family 22 member 7)
- SLC25A10 (solute carrier family 25 member 10)
- SLC6A2 (solute carrier family 6 member 2)
- SLC6A6 (solute carrier family 6 member 6)
- SLCO2A1 (solute carrier organic anion transporter family member 2A1)
- SPATS2L (spermatogenesis associated serine rich 2 like)
- SRPK3 (SRSF protein kinase 3)
- ST8SIA4 (ST8 alpha-N-acetyl-neuraminide alpha-2,8-sialyltransferase 4)
- STK3 (serine/threonine kinase 3)
- TAP2 (transporter 2, ATP binding cassette subfamily B member)
- TEAD3 (TEA domain transcription factor 3)
- TLK1 (tousled like kinase 1)
- TPM3 (tropomyosin 3)
- TRPC2 (transient receptor potential cation channel subfamily C member 2 (pseudogene))
- TRPM1 (transient receptor potential cation channel subfamily M member 1)
- TRPS1 (transcriptional repressor GATA binding 1)
- TSPY1 (testis specific protein Y-linked 1)
- VAMP5 (vesicle associated membrane protein 5)
- WIPI2 (WD repeat domain, phosphoinositide interacting 2)
- ZFX (zinc finger protein X-linked)
- ZNF440 (zinc finger protein 440)

Decreased expression (98):
- BTF3P11 (basic transcription factor 3 pseudogene 11)
- TTC23 (tetratricopeptide repeat domain 23)
- AP5S1 (adaptor related protein complex 5 subunit sigma 1)
- HOXC8 (homeobox C8)
- SPATA31F2P (SPATA31 subfamily F member 2, pseudogene)
- MMP9 (matrix metallopeptidase 9)
- TPSB2 (tryptase beta 2)
- ICAM4 (intercellular adhesion molecule 4 (Landsteiner-Wiener blood group))
- ZNF155 (zinc finger protein 155)
- MYBPC1 (myosin binding protein C1)
- GPR35 (G protein-coupled receptor 35)
- ANO2 (anoctamin 2)
- PCDHGB6 (protocadherin gamma subfamily B, 6)
- GRPR (gastrin releasing peptide receptor)
- SYNDIG1 (synapse differentiation inducing 1)
- POM121L2 (POM121 transmembrane nucleoporin like 2)
- H3C11 (H3 clustered histone 11)
- C14orf93 (chromosome 14 open reading frame 93)
- ABCC2 (ATP binding cassette subfamily C member 2)
- ARG1 (arginase 1)
- TMEM140 (transmembrane protein 140)
- RAB33A (RAB33A, member RAS oncogene family)
- MAP3K8 (mitogen-activated protein kinase kinase kinase 8)
- LOC100286895 (cell division cycle 27 homolog pseudogene)
- COPG2IT1 (COPG2 imprinted transcript 1)
- SLC3A1 (solute carrier family 3 member 1)
- HOXC10 (homeobox C10)
- GSTA3 (glutathione S-transferase alpha 3)
- ZFHX3 (zinc finger homeobox 3)
- IGLL3P (immunoglobulin lambda like polypeptide 3, pseudogene)
- RBFOX1 (RNA binding fox-1 homolog 1)
- VHL (von Hippel-Lindau tumor suppressor)
- CBLIF (cobalamin binding intrinsic factor)
- CXCL2 (C-X-C motif chemokine ligand 2)
- KANSL1L (KAT8 regulatory NSL complex subunit 1 like)
- BHMT2 (betaine--homocysteine S-methyltransferase 2)
- ZNF280A (zinc finger protein 280A)
- TFDP3 (transcription factor Dp family member 3)
- NOD1 (nucleotide binding oligomerization domain containing 1)
- PIPOX (pipecolic acid and sarcosine oxidase)
- ADGRE1 (adhesion G protein-coupled receptor E1)
- SPTBN5 (spectrin beta, non-erythrocytic 5)
- AGPAT4 (1-acylglycerol-3-phosphate O-acyltransferase 4)
- DUSP4 (dual specificity phosphatase 4)
- GATA4 (GATA binding protein 4)
- IFT54 (intraflagellar transport 54)
- NFE2L3 (NFE2 like bZIP transcription factor 3)
- SNTA1 (syntrophin alpha 1)
- TAF15 (TATA-box binding protein associated factor 15)
- LLPH (LLP homolog, long-term synaptic facilitation factor)
- MYBPH (myosin binding protein H)
- QSER1 (glutamine and serine rich 1)
- RSPH14 (radial spoke head 14 homolog)
- COQ6 (coenzyme Q6, monooxygenase)
- NPM3 (nucleophosmin/nucleoplasmin 3)
- ZNF747 (zinc finger protein 747)
- SH2D4A (SH2 domain containing 4A)
- SIGLEC15 (sialic acid binding Ig like lectin 15)
- JHY (junctional cadherin complex regulator)
- FBXO40 (F-box protein 40)
- HCG4 (HLA complex group 4)
- TIMP2 (TIMP metallopeptidase inhibitor 2)
- KLK11 (kallikrein related peptidase 11)
- HOXA5 (homeobox A5)
- RPL23AP32 (ribosomal protein L23a pseudogene 32)
- PRKAA2 (protein kinase AMP-activated catalytic subunit alpha 2)
- ABCG2 (ATP binding cassette subfamily G member 2 (JR blood group))
- SLC17A2 (solute carrier family 17 member 2)
- GNRH1 (gonadotropin releasing hormone 1)
- SLC9A1 (solute carrier family 9 member A1)
- NMUR1 (neuromedin U receptor 1)
- ZNF10 (zinc finger protein 10)
- CLGN (calmegin)
- CFAP45 (cilia and flagella associated protein 45)
- GBP2 (guanylate binding protein 2)
- POLH (DNA polymerase eta)
- MYO15A (myosin XVA)
- UNC13B (unc-13 homolog B)
- SRD5A2 (steroid 5 alpha-reductase 2)
- TSBP1 (testis expressed basic protein 1)
- TSPAN2 (tetraspanin 2)
- C3orf18 (chromosome 3 open reading frame 18)
- BIRC3 (baculoviral IAP repeat containing 3)
- EMSY (EMSY transcriptional repressor, BRCA2 interacting)
- NEUROD1 (neuronal differentiation 1)
- SCN5A (sodium voltage-gated channel alpha subunit 5)
- CEP15 (centrosomal protein 15)
- PLEKHS1 (pleckstrin homology domain containing S1)
- NEDD4 (NEDD4 E3 ubiquitin protein ligase)
- ADGB (androglobin)
- PLA2G7 (phospholipase A2 group VII)
- HROB (homologous recombination factor with OB-fold)
- HDAC7 (histone deacetylase 7)
- RPGRIP1L (RPGRIP1 like)
- PHKG1 (phosphorylase kinase catalytic subunit gamma 1)
- ANKRD55 (ankyrin repeat domain 55)
- NOL10 (nucleolar protein 10)
- TMEM187 (transmembrane protein 187)

Set: tolmetin-3009
